Organism: Mus musculus
Source: Enrichr library SysMyo Muscle Gene Sets
Set type: genes differentially expressed in disease samples or models against controls
Resource: http://sys-myo.rhcloud.com/

Up-regulated or higher (136):
Kdr Tnip1 Hddc2 Creb3 Tmem74b Comt Kank2 Abhd8 Ptms Smpd1 Gpr160 Wnk2 Faap20 Prps2 Slco2b1 Kcnk3 Ifit2 Lrtm1 Jph2 Gys1 Ddah1 Pla2g5 Mrm1 Lrrc4b Lpin1
Phf11d Ybx2 Narf Irx4 Epdr1 Gga2 Armcx4 Nudt22 Tmem51 Bckdhb Prkcq Gtf2h2 H1f0 Fblim1 Prlr Clip4 Tmem35a Trnp1 Wwp1 Pbx3 Adamts9 Cadm4 Hjv Gm11627 Nab2
Mdga1 Lpar3 Gpx1 Cd300lg Cdk2ap2 Mtr Fap Hk1 Trip6 Csrp3 Mr1 Hcn1 Gbp3 Naglu Mccc1 Gcnt2 Abat Perm1 Cenpq Ntn4 Oas1b Fhod3 Tceal8 Tst Fzd2
Slamf9 Acsl6 H2bc21 Slc25a29 Lad1 Clec10a Oasl2 Lzts1 Ncapd2 Tnnt1 Adcy5 Igfbp5 Hk2 Parp10 Fabp4 Gstt2 Oxct1 Fam78a Ten1 Sorl1 Cenpa Cdip1 Tmprss13 Kctd12b Zfyve21
Wfs1 Pcx Irf7 St3gal5 H2-K1 Serpina3g Gm20632 BC022687 Gsg1l Pycard Ppp1r3c Btnl9 Dlx5 Ostm1 Slc41a1 Nabp1 Maged2 Nrbp2 Tigar Appl2 Osbpl3 Slco3a1 Aldh1b1 Arhgap29 Rbp7
Asb2 Slc16a7 Slc38a1 Rnf213 Fndc5 Psmb8 Rasl10a Casq1 Gsta4 Cacna2d1 Ndrg4

Set: MGS1221 Murine age9to12wk heart PPARalphaKO v WT GSE30495
Study: GSE30495
